# Mebendazole_LS 180

Organism: Homo sapiens
Source: Harmonizome dataset Tahoe Therapeutics Tahoe 100M Perturbation Atlas
Set type: drug perturbation
Association: gene-drug perturbation associations by differential expression of gene following drug perturbation
Measurement: gene expression by RNA-seq

Mebendazole perturbation in LS 180 cell line (Tahoe Therapeutics)

Increased expression (100):
PTMA, FTH1, TMSB10, GAPDH, EEF2, ANXA2, NDRG1, ONECUT3, KRT18, RPS19, RPS6, RPL7A, CALR, KRT8, FLNB, HSP90B1, ACTG1, TMSB4X, TNS4, RPL35A, VEGFA, SPTBN1, RPS3, RPL23, FAM13A,
RPL12, RPL19, RPL37A, RPL13A, DSPP, AREG, GPRC5A, TXNIP, EZR, PGK1, FTL, RPL36, HSP90AB1, CEMIP, EIF1, TPM4, YWHAZ, RPLP1, DDIT4, RPL26, S100P, NPM1, MUC5AC, RPS12, ITGA6,
RPL9, TPT1, P4HA1, RPL11, RPS17, LDHA, SRRM2, MYH9, PIGR, DSCAM, AHNAK, RPS29, GFPT1, HSP90AA1, PABPC1, PKM, FAT1, RPL8, RPL32, EPCAM, ASPH, RPL31, HSPA8, RPL3, EEF1G,
HNRNPA2B1, RPL17-C18orf32, RPS8, ESYT2, EMP1, HSPA9, B2M, QSOX1, RPLP2, LMO7, PCK1, ENO1, RPS23, CCNY, EIF3A, ANKRD11, RPL5, SLC7A11, NCOR1, YBX1, SLC2A1, APP, PRRC2C, RPS11, PLEC

Decreased expression (100):
- SLC12A2 (solute carrier family 12 member 2)
- NPSR1 (neuropeptide S receptor 1)
- GMDS (GDP-mannose 4,6-dehydratase)
- PHLDA1 (pleckstrin homology like domain family A member 1)
- ATP1B1 (ATPase Na+/K+ transporting subunit beta 1)
- NALF1 (NALCN channel auxiliary factor 1)
- ALCAM (activated leukocyte cell adhesion molecule)
- GPHN (gephyrin)
- SLCO1B3 (solute carrier organic anion transporter family member 1B3)
- FHIT (fragile histidine triad diadenosine triphosphatase)
- PDE4D (phosphodiesterase 4D)
- MYO1E (myosin IE)
- VCL (vinculin)
- PTPRK (protein tyrosine phosphatase receptor type K)
- CCSER1 (coiled-coil serine rich protein 1)
- POF1B (POF1B actin binding protein)
- TAS2R14 (taste 2 receptor member 14)
- MECOM (MDS1 and EVI1 complex locus)
- IMMP2L (inner mitochondrial membrane peptidase subunit 2)
- NF1 (neurofibromin 1)
- SMYD3 (SET and MYND domain containing 3)
- ZNF644 (zinc finger protein 644)
- RAB10 (RAB10, member RAS oncogene family)
- NEBL (nebulette)
- PATJ (PATJ crumbs cell polarity complex component)
- HMGB1 (high mobility group box 1)
- PARD3B (par-3 family cell polarity regulator beta)
- ITPR2 (inositol 1,4,5-trisphosphate receptor type 2)
- TAX1BP1 (Tax1 binding protein 1)
- ZBTB20 (zinc finger and BTB domain containing 20)
- FAF1 (Fas associated factor 1)
- PKP4 (plakophilin 4)
- ANK3 (ankyrin 3)
- KANK1 (KN motif and ankyrin repeat domains 1)
- CAMKMT (calmodulin-lysine N-methyltransferase)
- VTI1A (vesicle transport through interaction with t-SNAREs 1A)
- NR6A1 (nuclear receptor subfamily 6 group A member 1)
- NAALADL2 (N-acetylated alpha-linked acidic dipeptidase like 2)
- AGAP1 (ArfGAP with GTPase domain, ankyrin repeat and PH domain 1)
- CCND1 (cyclin D1)
- BCKDHB (branched chain keto acid dehydrogenase E1 subunit beta)
- ZSWIM6 (zinc finger SWIM-type containing 6)
- CASK (calcium/calmodulin dependent serine protein kinase)
- PPP1R9A (protein phosphatase 1 regulatory subunit 9A)
- SLCO1B3-SLCO1B7 (SLCO1B3-SLCO1B7 readthrough)
- FOXP2 (forkhead box P2)
- MTAP (methylthioadenosine phosphorylase)
- MUC17 (mucin 17, cell surface associated)
- REEP3 (receptor accessory protein 3)
- LRPPRC (leucine rich pentatricopeptide repeat containing)
- RAD51B (RAD51 paralog B)
- TRMT11 (tRNA methyltransferase 11)
- TUBA1B (tubulin alpha 1b)
- ETNK1 (ethanolamine kinase 1)
- PTPRG (protein tyrosine phosphatase receptor type G)
- CD55 (CD55 molecule (Cromer blood group))
- ITFG1 (integrin alpha FG-GAP repeat containing 1)
- RFX7 (regulatory factor X7)
- PIBF1 (progesterone immunomodulatory binding factor 1)
- PELI1 (pellino E3 ubiquitin protein ligase 1)
- IARS1 (isoleucyl-tRNA synthetase 1)
- SAMD12 (sterile alpha motif domain containing 12)
- TMEM123 (transmembrane protein 123)
- SLC20A2 (solute carrier family 20 member 2)
- COMMD10 (COMM domain containing 10)
- FOXP1 (forkhead box P1)
- PSMD1 (proteasome 26S subunit, non-ATPase 1)
- EXOC4 (exocyst complex component 4)
- FANCC (FA complementation group C)
- DIAPH2 (diaphanous related formin 2)
- PICALM (phosphatidylinositol binding clathrin assembly protein)
- SAMD5 (sterile alpha motif domain containing 5)
- DENND1B (DENN domain containing 1B)
- CADPS2 (calcium dependent secretion activator 2)
- MBNL1 (muscleblind like splicing regulator 1)
- TNRC6B (trinucleotide repeat containing adaptor 6B)
- REV3L (REV3 like, DNA directed polymerase zeta catalytic subunit)
- KDM7A (lysine demethylase 7A)
- RTN3 (reticulon 3)
- TOX (thymocyte selection associated high mobility group box)
- LSAMP (limbic system associated membrane protein)
- TSPAN8 (tetraspanin 8)
- SORBS2 (sorbin and SH3 domain containing 2)
- VPS13B (vacuolar protein sorting 13 homolog B)
- SIPA1L1 (signal induced proliferation associated 1 like 1)
- GULP1 (GULP PTB domain containing engulfment adaptor 1)
- EIF4G3 (eukaryotic translation initiation factor 4 gamma 3)
- RESF1 (retroelement silencing factor 1)
- CACNB2 (calcium voltage-gated channel auxiliary subunit beta 2)
- EVI5 (ecotropic viral integration site 5)
- NLK (nemo like kinase)
- CHD9 (chromodomain helicase DNA binding protein 9)
- HLCS (holocarboxylase synthetase)
- TBL1XR1 (TBL1X/Y related 1)
- PLCB1 (phospholipase C beta 1)
- CAPZA1 (capping actin protein of muscle Z-line subunit alpha 1)
- FBXO34 (F-box protein 34)
- SLC6A14 (solute carrier family 6 member 14)
- RNF13 (ring finger protein 13)
- TTC17 (tetratricopeptide repeat domain 17)
